Organism: Homo sapiens
Source: Harmonizome dataset LINCS L1000 CMAP Signatures of Differentially Expressed Genes for Small Molecules
Set type: small molecule perturbation
Association: gene-small molecule associations by differential expression of gene following small molecule perturbation
Measurement: gene expression by L1000 assay

Increased expression (52):
- TCAF1 (TRPM8 channel associated factor 1)
- SLC75A1 (solute carrier family 75 member 1)
- NEAT1 (nuclear paraspeckle assembly transcript 1)
- MTUS1 (microtubule associated scaffold protein 1)
- FOXO4 (forkhead box O4)
- DSP (desmoplakin)
- TXNIP (thioredoxin interacting protein)
- PRKAR1A (protein kinase cAMP-dependent type I regulatory subunit alpha)
- PNMA2 (PNMA family member 2)
- RAB4A (RAB4A, member RAS oncogene family)
- RAB25 (RAB25, member RAS oncogene family)
- ERBB2 (erb-b2 receptor tyrosine kinase 2)
- ERBB3 (erb-b2 receptor tyrosine kinase 3)
- EDN1 (endothelin 1)
- C6orf62 (chromosome 6 open reading frame 62)
- COLEC12 (collectin subfamily member 12)
- H2BC5 (H2B clustered histone 5)
- MVP (major vault protein)
- CAPN2 (calpain 2)
- CYTH1 (cytohesin 1)
- REEP1 (receptor accessory protein 1)
- PTPRK (protein tyrosine phosphatase receptor type K)
- ATP9A (ATPase phospholipid transporting 9A)
- HLA-E (major histocompatibility complex, class I, E)
- FHL1 (four and a half LIM domains 1)
- LOXL1 (lysyl oxidase like 1)
- MTSS1 (MTSS I-BAR domain containing 1)
- WLS (Wnt ligand secretion mediator)
- ANKRD10 (ankyrin repeat domain 10)
- PKIA (cAMP-dependent protein kinase inhibitor alpha)
- MXI1 (MAX interactor 1, dimerization protein)
- SLC1A1 (solute carrier family 1 member 1)
- PDGFRL (platelet derived growth factor receptor like)
- HLA-B (major histocompatibility complex, class I, B)
- RHOBTB3 (Rho related BTB domain containing 3)
- SOX4 (SRY-box transcription factor 4)
- TNFSF10 (TNF superfamily member 10)
- 1060P11.3
- PSMB8 (proteasome 20S subunit beta 8)
- TOX (thymocyte selection associated high mobility group box)
- DAPK1 (death associated protein kinase 1)
- RSRP1 (arginine and serine rich protein 1)
- EIF4B (eukaryotic translation initiation factor 4B)
- TPP1 (tripeptidyl peptidase 1)
- DPYSL2 (dihydropyrimidinase like 2)
- RPS4Y1 (ribosomal protein S4 Y-linked 1)
- DCLK1 (doublecortin like kinase 1)
- SH3YL1 (SH3 and SYLF domain containing 1)
- DAB2 (DAB adaptor protein 2)
- C1orf115 (chromosome 1 open reading frame 115)
- COBL (cordon-bleu WH2 repeat protein)
- PAM (peptidylglycine alpha-amidating monooxygenase)

Decreased expression (28):
- AURKA (aurora kinase A)
- CIAPIN1 (cytokine induced apoptosis inhibitor 1)
- COL4A5 (collagen type IV alpha 5 chain)
- CSTA (cystatin A)
- CXCR4 (C-X-C motif chemokine receptor 4)
- DEPDC1 (DEP domain containing 1)
- EREG (epiregulin)
- G0S2 (G0/G1 switch 2)
- HSPA14 (heat shock protein family A (Hsp70) member 14)
- HSPA2 (heat shock protein family A (Hsp70) member 2)
- HSPA4L (heat shock protein family A (Hsp70) member 4 like)
- IL13RA2 (interleukin 13 receptor subunit alpha 2)
- KLHL7 (kelch like family member 7)
- MLLT11 (MLLT11 transcription factor 7 cofactor)
- MYLK (myosin light chain kinase)
- NRIP1 (nuclear receptor interacting protein 1)
- ODC1 (ornithine decarboxylase 1)
- OIP5 (Opa interacting protein 5)
- PLAU (plasminogen activator, urokinase)
- PLK1 (polo like kinase 1)
- PRKAR2B (protein kinase cAMP-dependent type II regulatory subunit beta)
- PSAT1 (phosphoserine aminotransferase 1)
- RGCC (regulator of cell cycle)
- SLC5A6 (solute carrier family 5 member 6)
- SLC7A5 (solute carrier family 7 member 5)
- TM4SF1 (transmembrane 4 L six family member 1)
- UPP1 (uridine phosphorylase 1)
- XIST (X inactive specific transcript)

Set: BRD-K54997624_BYL719_HT29_24_h_1.11_um
